Organism: Homo sapiens
Source: Harmonizome dataset Tahoe Therapeutics Tahoe 100M Perturbation Atlas
Set type: drug perturbation
Association: gene-drug perturbation associations by differential expression of gene following drug perturbation
Measurement: gene expression by RNA-seq

Increased expression (100):
SPARC, DCBLD2, MT2A, CD44, POTEF, FNDC3B, RUNX1, MAP1B, FLNA, PODXL, TIMP2, GLIS3, HSP90AA1, PKM, NAV1, HSP90AB1, LOC112694756, VCL, TFPI, LDHA, FBN1, WWTR1, LOX, ITGB1, COL5A1,
PTPN14, APP, NHS, MT1X, DST, PHLDA1, MBNL1, ITGA3, STC1, ACTN4, MYOF, TRIO, L1CAM, GAPDH, NCOR2, CRIM1, MB21D2, MSN, EEF2, CDH2, CTNNA1, SPTAN1, MARCKS, LAMC1, PLOD2,
MYH9, ADAM19, PPFIBP1, CDK6, FAT1, ABL2, TPM3, TEAD1, GPC6, PALM2AKAP2, SMAD3, ITGA5, COL1A2, LGALS3BP, TAGLN2, ATP2B4, RNF213, HDAC9, MPRIP, RHOBTB3, LHFPL6, SON, MYADM, EIF2AK2, HNRNPA2B1,
EIF4G2, DOCK5, ERBIN, TXNRD1, SOX9, FLNB, ANXA2, YWHAQ, ADAM9, PLXNA2, ERRFI1, LOXL2, ZSWIM6, NOTCH2, TENM3, SPTBN1, SERPINE1, BSG, COL5A2, IGF2BP2, AKAP13, SEPTIN9, RTN4, MAP4K4, PICALM

Decreased expression (100):
- HSPA5 (heat shock protein family A (Hsp70) member 5)
- VIM (vimentin)
- IGFBP3 (insulin like growth factor binding protein 3)
- ADAMTS6 (ADAM metallopeptidase with thrombospondin type 1 motif 6)
- HSP90B1 (heat shock protein 90 beta family member 1)
- PTMA (prothymosin alpha)
- ABI3BP (ABI family member 3 binding protein)
- S100A6 (S100 calcium binding protein A6)
- TPT1 (tumor protein, translationally-controlled 1)
- DLG1 (discs large MAGUK scaffold protein 1)
- KCNQ5 (potassium voltage-gated channel subfamily Q member 5)
- FN1 (fibronectin 1)
- CSTB (cystatin B)
- CALR (calreticulin)
- DIRAS3 (DIRAS family GTPase 3)
- LMNA (lamin A/C)
- HLA-B (major histocompatibility complex, class I, B)
- RABGEF1 (RAB guanine nucleotide exchange factor 1)
- CAVIN1 (caveolae associated protein 1)
- SLC39A11 (solute carrier family 39 member 11)
- PRKAG2 (protein kinase AMP-activated non-catalytic subunit gamma 2)
- CANX (calnexin)
- CDH13 (cadherin 13)
- SLC38A1 (solute carrier family 38 member 1)
- SLC5A3 (solute carrier family 5 member 3)
- S100A10 (S100 calcium binding protein A10)
- MDM2 (MDM2 proto-oncogene)
- KCNMA1 (potassium calcium-activated channel subfamily M alpha 1)
- TMSB10 (thymosin beta 10)
- KRT81 (keratin 81)
- ABCA1 (ATP binding cassette subfamily A member 1)
- THBS2 (thrombospondin 2)
- RPS24 (ribosomal protein S24)
- RPL35A (ribosomal protein L35a)
- P4HB (prolyl 4-hydroxylase subunit beta)
- ULK1 (unc-51 like autophagy activating kinase 1)
- ZMYND8 (zinc finger MYND-type containing 8)
- MYL12A (myosin light chain 12A)
- RPS6KA2 (ribosomal protein S6 kinase A2)
- KDM3A (lysine demethylase 3A)
- P4HA2 (prolyl 4-hydroxylase subunit alpha 2)
- MSI2 (musashi RNA binding protein 2)
- NDRG1 (N-myc downstream regulated 1)
- GOLGA4 (golgin A4)
- SH3BP5 (SH3 domain binding protein 5)
- SUCNR1 (succinate receptor 1)
- DDIT4 (DNA damage inducible transcript 4)
- RPL37A (ribosomal protein L37a)
- INSIG1 (insulin induced gene 1)
- CD109 (CD109 molecule)
- ARHGEF10 (Rho guanine nucleotide exchange factor 10)
- ARPC2 (actin related protein 2/3 complex subunit 2)
- RPS27A (ribosomal protein S27a)
- GTF2IRD1 (GTF2I repeat domain containing 1)
- BHLHE40 (basic helix-loop-helix family member e40)
- RPS8 (ribosomal protein S8)
- SORBS2 (sorbin and SH3 domain containing 2)
- GFPT1 (glutamine--fructose-6-phosphate transaminase 1)
- FLT1 (fms related receptor tyrosine kinase 1)
- CD63 (CD63 molecule)
- CACNA2D3 (calcium voltage-gated channel auxiliary subunit alpha2delta 3)
- H3-3B (H3.3 histone B)
- COL1A1 (collagen type I alpha 1 chain)
- CHCHD2 (coiled-coil-helix-coiled-coil-helix domain containing 2)
- RPL34 (ribosomal protein L34)
- GBE1 (1,4-alpha-glucan branching enzyme 1)
- ZEB1 (zinc finger E-box binding homeobox 1)
- IGFN1 (immunoglobulin like and fibronectin type III domain containing 1)
- MRPS6 (mitochondrial ribosomal protein S6)
- MMP12 (matrix metallopeptidase 12)
- RND3 (Rho family GTPase 3)
- KDM4B (lysine demethylase 4B)
- MEIS2 (Meis homeobox 2)
- MYL12B (myosin light chain 12B)
- FTL (ferritin light chain)
- CCND1 (cyclin D1)
- GNB4 (G protein subunit beta 4)
- TTC3 (tetratricopeptide repeat domain 3)
- GDF15 (growth differentiation factor 15)
- BTG1 (BTG anti-proliferation factor 1)
- ACTG1 (actin gamma 1)
- RNF168 (ring finger protein 168)
- AFF3 (ALF transcription elongation factor 3)
- SPIRE1 (spire type actin nucleation factor 1)
- TMSB4X (thymosin beta 4 X-linked)
- ANKRD30B (ankyrin repeat domain 30B)
- IL32 (interleukin 32)
- AKAP12 (A-kinase anchoring protein 12)
- RPL38 (ribosomal protein L38)
- IRF2BP2 (interferon regulatory factor 2 binding protein 2)
- DYNLT1 (dynein light chain Tctex-type 1)
- RAB1A (RAB1A, member RAS oncogene family)
- E2F7 (E2F transcription factor 7)
- GADD45A (growth arrest and DNA damage inducible alpha)
- RPS13 (ribosomal protein S13)
- FRMD4A (FERM domain containing 4A)
- GOLGA2 (golgin A2)
- MX2 (MX dynamin like GTPase 2)
- GSTO1 (glutathione S-transferase omega 1)
- TM4SF1 (transmembrane 4 L six family member 1)

Gene set: Allantoin_A-172
Allantoin perturbation in A-172 cell line (Tahoe Therapeutics)
